Organism: Homo sapiens
Source: Harmonizome dataset CMAP Signatures of Differentially Expressed Genes for Small Molecules
Set type: small molecule perturbation
Association: gene-small molecule associations by differential expression of gene following small molecule perturbation
Measurement: gene expression by microarray

Increased expression (98):
ADCY1, AMACR, AP3B2, AP4S1, APOL6, ATP2B4, BCL2, CAMK2B, CARD9, CCDC87, CD6, CD70, CDH6, CHRNB3, CHST5, CLEC3B, CLTA, CROCCP3, CYP2B7P, DRC11, ERCC2, ETV7, FAIM2, FLI1, FNDC4,
FST, GAL3ST4, GAP43, GJD2, GRIA4, GRM4, H3C12, HEXIM1, HYAL3, IGFBP7, IGL, JAM2, KCNK10, KLK15, KLK8, KXD1, L1CAM, L1TD1, LCAT, LEFTY2, LGALS13, LGALS8, LINC00312, MAGEA6, MAGEC1,
MAP1A, MAS1, MIP, MNMIP1, MOG, MTHFR, MTSS2, MYL10, NOX5, NPHS2, OR2H2, OSBPL3, P2RX6, PDZD2, PIK3C2G, PIP, PKD1L1-AS1, PKNOX2, PLEKHG3, PLK3, PPARD, PPP2R2B, PPP2R5B, PSAT1, PURG,
RBMS2, SAMD9, SAYSD1, SDHD, SERPINB3, SH2D2A, SH2D3A, SHFL, SIM2, SLC12A4, SNCA, SNCAIP, SORBS2, STATH, STOML1, SYNDIG1, SYT11, TAOK1, TEX14, UBA6, XPNPEP1, ZMIZ2, ZNF639

Decreased expression (100):
- A4GALT (alpha 1,4-galactosyltransferase (P1PK blood group))
- ABCB8 (ATP binding cassette subfamily B member 8)
- ABHD17B (abhydrolase domain containing 17B, depalmitoylase)
- ACADS (acyl-CoA dehydrogenase short chain)
- ACYP1 (acylphosphatase 1)
- ALS2CL (ALS2 C-terminal like)
- ARC (activity regulated cytoskeleton associated protein)
- ARHGDIB (Rho GDP dissociation inhibitor beta)
- ARHGEF16 (Rho guanine nucleotide exchange factor 16)
- ARID3B (AT-rich interaction domain 3B)
- BEX4 (brain expressed X-linked 4)
- BRIP1 (BRCA1 interacting DNA helicase 1)
- C5AR2 (complement C5a receptor 2)
- CACNA2D2 (calcium voltage-gated channel auxiliary subunit alpha2delta 2)
- CD83 (CD83 molecule)
- CGA (glycoprotein hormones, alpha polypeptide)
- CISH (cytokine inducible SH2 containing protein)
- CLDN1 (claudin 1)
- CLEC4E (C-type lectin domain family 4 member E)
- CMAS (cytidine monophosphate N-acetylneuraminic acid synthetase)
- CNTN1 (contactin 1)
- CWF19L1 (CWF19 like cell cycle control factor 1)
- CYP4B1 (cytochrome P450 family 4 subfamily B member 1)
- DCBLD2 (discoidin, CUB and LCCL domain containing 2)
- DENND2B (DENN domain containing 2B)
- DNAJC28 (DnaJ heat shock protein family (Hsp40) member C28)
- DNMT3A (DNA methyltransferase 3 alpha)
- DTX2 (deltex E3 ubiquitin ligase 2)
- EGFL7 (EGF like domain multiple 7)
- EML4 (EMAP like 4)
- FBXL7 (F-box and leucine rich repeat protein 7)
- FBXO22 (F-box protein 22)
- FER (FER tyrosine kinase)
- FFAR2 (free fatty acid receptor 2)
- FOXD1 (forkhead box D1)
- GNAZ (G protein subunit alpha z)
- GPRC5D (G protein-coupled receptor class C group 5 member D)
- H2BC4 (H2B clustered histone 4)
- H4C4 (H4 clustered histone 4)
- H4C6 (H4 clustered histone 6)
- HNRNPA3P1 (heterogeneous nuclear ribonucleoprotein A3 pseudogene 1)
- HSF2BP (heat shock transcription factor 2 binding protein)
- HSPA2 (heat shock protein family A (Hsp70) member 2)
- HTR1E (5-hydroxytryptamine receptor 1E)
- IFI6 (interferon alpha inducible protein 6)
- IFNA17 (interferon alpha 17)
- IRF2BP1 (interferon regulatory factor 2 binding protein 1)
- ITGA10 (integrin subunit alpha 10)
- KCNN2 (potassium calcium-activated channel subfamily N member 2)
- KCTD20 (potassium channel tetramerization domain containing 20)
- KRT83 (keratin 83)
- LMCD1 (LIM and cysteine rich domains 1)
- LOC257152
- LRP3 (LDL receptor related protein 3)
- MAL (mal, T cell differentiation protein (MAL blood group))
- MAP3K1 (mitogen-activated protein kinase kinase kinase 1)
- MCC (MCC regulator of Wnt signaling pathway)
- METTL16 (methyltransferase 16, RNA N6-adenosine)
- MFAP2 (microfibril associated protein 2)
- MOCS3 (molybdenum cofactor synthesis 3)
- MTERF4 (mitochondrial transcription termination factor 4)
- NEK11 (NIMA related kinase 11)
- NIPAL2 (NIPA like domain containing 2)
- NOTCH4 (notch receptor 4)
- NPM3 (nucleophosmin/nucleoplasmin 3)
- NT5E (5'-nucleotidase ecto)
- PGGT1B (protein geranylgeranyltransferase type I subunit beta)
- PLCD1 (phospholipase C delta 1)
- PRF1 (perforin 1)
- RAB40AL (RAB40A like)
- RHOBTB2 (Rho related BTB domain containing 2)
- RND1 (Rho family GTPase 1)
- RNF121 (ring finger protein 121)
- RNF125 (ring finger protein 125)
- RNF208 (ring finger protein 208)
- RPL23AP32 (ribosomal protein L23a pseudogene 32)
- SERPINB5 (serpin family B member 5)
- SGPP1 (sphingosine-1-phosphate phosphatase 1)
- SPAG4 (sperm associated antigen 4)
- STK16 (serine/threonine kinase 16)
- TAF15 (TATA-box binding protein associated factor 15)
- TBC1D19 (TBC1 domain family member 19)
- TIMM10B (translocase of inner mitochondrial membrane 10B)
- TNRC6B (trinucleotide repeat containing adaptor 6B)
- TRAIP (TRAF interacting protein)
- TRIM25 (tripartite motif containing 25)
- TRMU (tRNA mitochondrial 2-thiouridylase)
- TSC22D4 (TSC22 domain family member 4)
- TSPAN9 (tetraspanin 9)
- TTLL1 (TTL family tubulin polyglutamylase complex subunit L1)
- UBTD1 (ubiquitin domain containing 1)
- UPP1 (uridine phosphorylase 1)
- VASH2 (vasohibin 2)
- VIPR1 (vasoactive intestinal peptide receptor 1)
- ZNF205 (zinc finger protein 205)
- ZNF41 (zinc finger protein 41)
- ZNF446 (zinc finger protein 446)
- ZNF675 (zinc finger protein 675)
- ZNF701 (zinc finger protein 701)
- ZW10 (zw10 kinetochore protein)

Gene list: famprofazone-3928
